BRD-K65814004_Diphenyleneiodonium chloride_PC3_24.0_h_10.0_um
Homo sapiens, Harmonizome dataset LINCS L1000 CMAP Signatures of Differentially Expressed Genes for Small Molecules

Set type: small molecule perturbation
Association: gene-small molecule associations by differential expression of gene following small molecule perturbation
Measurement: gene expression by L1000 assay

Increased expression (45):
- 1060P11.3
- ADM (adrenomedullin)
- BNIP3 (BCL2 interacting protein 3)
- CA2 (carbonic anhydrase 2)
- CDH11 (cadherin 11)
- CDKN1A (cyclin dependent kinase inhibitor 1A)
- CRABP1 (cellular retinoic acid binding protein 1)
- CX3CR1 (C-X3-C motif chemokine receptor 1)
- CXCL14 (C-X-C motif chemokine ligand 14)
- DDIT4 (DNA damage inducible transcript 4)
- DKK3 (dickkopf Wnt signaling pathway inhibitor 3)
- EFNA1 (ephrin A1)
- EGLN3 (egl-9 family hypoxia inducible factor 3)
- F2RL1 (F2R like trypsin receptor 1)
- H2AC6 (H2A clustered histone 6)
- H2BC5 (H2B clustered histone 5)
- HOPX (HOP homeobox)
- KDM3A (lysine demethylase 3A)
- KLF4 (KLF transcription factor 4)
- KRT6B (keratin 6B)
- MICAL2 (microtubule associated monooxygenase, calponin and LIM domain containing 2)
- NDRG1 (N-myc downstream regulated 1)
- P4HA1 (prolyl 4-hydroxylase subunit alpha 1)
- PADI2 (peptidyl arginine deiminase 2)
- PAPSS2 (3'-phosphoadenosine 5'-phosphosulfate synthase 2)
- PDGFA (platelet derived growth factor subunit A)
- PDZK1IP1 (PDZK1 interacting protein 1)
- PFKFB3 (6-phosphofructo-2-kinase/fructose-2,6-biphosphatase 3)
- PI3 (peptidase inhibitor 3)
- PLAT (plasminogen activator, tissue type)
- PXDN (peroxidasin)
- RIOK3 (RIO kinase 3)
- S100A7 (S100 calcium binding protein A7)
- SLC2A1 (solute carrier family 2 member 1)
- SLC2A5 (solute carrier family 2 member 5)
- SMAD3 (SMAD family member 3)
- SPINK2 (serine peptidase inhibitor Kazal type 2)
- SPRR1A (small proline rich protein 1A)
- SPRR1B (small proline rich protein 1B)
- TCEA2 (transcription elongation factor A2)
- TNIP1 (TNFAIP3 interacting protein 1)
- TOX3 (TOX high mobility group box family member 3)
- TPBG (trophoblast glycoprotein)
- TRIB2 (tribbles pseudokinase 2)
- UPP1 (uridine phosphorylase 1)

Decreased expression (15):
- ADIPOQ (adiponectin, C1Q and collagen domain containing)
- AKR1C1 (aldo-keto reductase family 1 member C1)
- AKR1C2 (aldo-keto reductase family 1 member C2)
- APOD (apolipoprotein D)
- CYP1B1 (cytochrome P450 family 1 subfamily B member 1)
- ENPP2 (ectonucleotide pyrophosphatase/phosphodiesterase 2)
- GPX2 (glutathione peroxidase 2)
- LAMB1 (laminin subunit beta 1)
- MLLT11 (MLLT11 transcription factor 7 cofactor)
- RXYLT1 (ribitol xylosyltransferase 1)
- SERPINF1 (serpin family F member 1)
- STEAP1 (STEAP family member 1)
- TGFBR3 (transforming growth factor beta receptor 3)
- TMPO (thymopoietin)
- TOP2A (DNA topoisomerase II alpha)
